# CPC018 A375 6H-sirolimus-10.0

Organism: Homo sapiens
Source: Enrichr library LINCS L1000 Chem Pert
Set type: genes differentially expressed after treatment with a drug or compound
Resource: https://clue.io/

Up-regulated or higher (22):
- ABI2 (abl interactor 2)
- AK2 (adenylate kinase 2)
- ALG12 (ALG12 alpha-1,6-mannosyltransferase)
- CAPN10 (calpain 10)
- CCDC144A (coiled-coil domain containing 144A)
- CEP97 (centrosomal protein 97)
- KAT7 (lysine acetyltransferase 7)
- KBTBD11 (kelch repeat and BTB domain containing 11)
- KHDRBS3 (KH RNA binding domain containing, signal transduction associated 3)
- KLF3-AS1 (KLF3 antisense RNA 1)
- MELK (maternal embryonic leucine zipper kinase)
- NRG1 (neuregulin 1)
- PLS1 (plastin 1)
- POLR1HASP (POLR1H antisense, pseudogene)
- PRPF18 (pre-mRNA processing factor 18)
- PRY (PTPN13 like Y-linked)
- PTK2B (protein tyrosine kinase 2 beta)
- SIGLEC8 (sialic acid binding Ig like lectin 8)
- SPICE1 (spindle and centriole associated protein 1)
- XK (X-linked Kx blood group antigen, Kell and VPS13A binding protein)
- ZNF821 (zinc finger protein 821)
- ZRSR2 (zinc finger CCCH-type, RNA binding motif and serine/arginine rich 2)

Down-regulated or lower (7):
ALOX5AP, CRB1, IGFBP1, KCNJ12, BCL7A, B3GALT2, CAPRIN2
